NR4A1 (DataSet_01_174)
Homo sapiens, KnockTF

Method: differential expression after knockdown or knockout of a transcription factor or cofactor; direction is not given

Most changed genes, in the source's order (500):
ADIPOR1, URM1, RPS28, ACO2, JPT1, GDF15, CHPT1, APH1A, RSL24D1, MLLT11, UBE2N, SNORA12, CAMSAP2, TNS3, PSMG1, FLNC, CRACR2B, PGAM1, CCL2, WSB2, CHMP4B, DDIT3, H19, CEBPB, IDH1,
SOX9, ETS1, CXCL8, MED28, SPOPL, DCP2, DIAPH1, BCKDK, HMMR, G3BP2, RBM24, TAGLN2, RAD23A, BIN1, SATB2, BIRC5, GJA1, SSU72, CNOT6, SOX18, CXXC5, H1-10, STK36, BAMBI, SRM,
ARL2, PIK3CB, CCND1, NDUFA2, ZNF467, GBX2, LOC147804, RAB8B, VASN, MAP1LC3B, CDC123, ATXN7L3, SLC25A17, PABPN1, MINPP1, YWHAH, BECN1, TMEM170A, TM4SF18, LYSMD2, NIPA1, RASD1, VGF, BCL9, COQ2,
CLASP2, IRS2, PSMB2, ZNF680, PIGF, CDX2, AHSA1, F12, DESI2, FERMT2, SLC39A14, COPB1, HNRNPC, HMX2, RP9, FZD2, NICN1, CRLS1, SNAP23, GJB2, LIN28B, CRYZ, SCD, HADH, KLF2,
ZMYND19, RPL13A, C2CD2, BTF3L4, COPZ1, EPN1, CPEB3, MT1F, CCL20, SELENOM, SCAP, BSDC1, TSPAN15, LIN54, TNFAIP1, METTL3, PITX1, SPATA2L, RAVER2, PBX3, TMEM181, MRPL23, ARL2BP, SF3B6, FOXD1,
B4GALT3, CARS1, EZR, OSTC, TMEM158, RAP1B, HERPUD2, GPR180, PRRX2, DACT3, MESP1, UBA3, SNRPF, RELA, TRIB3, BAG2, MARCKSL1, ZFAND2B, RNF26, RNF145, ASAP3, WASF3, IMP3, RAB11FIP2, ARL6IP6,
ATG12, AKIRIN1, SPRED1, MYB, PSAP, FANCI, ZNF524, ECD, HNRNPH2, CLNS1A, LAMC1, TDG, RPL34, CCN2, FLRT2, SACM1L, ZNF702P, NBR2, BIRC3, RCOR3, SMAD3, PDXK, RNF4, EEF1A2, ANAPC13,
PRKCA, TIMP1, PPP6C, PIP4K2C, TMEM150A, FKBP1A, CRISPLD2, HBQ1, GLA, EMP1, PLCH2, GLRX, PRSS23, H2AX, PGM2L1, SERPINE1, DR1, SLC37A4, SNX12, SDF2, CALR, MRPL37, BMPR2, SOX8, DCXR,
INSIG1, SAP30, PPM1H, ENDOG, RASSF7, E2F7, SLC25A22, SLC2A6, KMT5A, PHF21A, SLC35A4, PPP2R3C, KLHL42, IER5L, SERBP1, RNASEH2B, HOXB8, PLAU, TOMM34, FAM107B, SNX2, PNPLA2, EIF1B, EVA1B, PAFAH1B1,
WFS1, TGFBR3, RFC3, STIL, MYLIP, CD2AP, KAT2B, HIRIP3, CRABP2, CBX4, ENTREP3, SNORD80, KLHL5, MYPOP, DNAJC27, AMD1, HSD17B11, AKT2, IRX5, STN1, PNMA2, NUDT3, RHBDD2, GCHFR, JAM3,
GTF3C2, STK39, CHSY1, RIPK4, SNF8, EEF1G, SLC33A1, UBE4B, KIAA1191, MEPCE, MNX1, SEPHS1, HSPA1A, CIAO1, PPIC, HMGN1, RDX, HNRNPA0, MUS81, CEP85, PGM2, TP53I13, POM121C, ARMC1, TUBA4A,
RIN1, GNPAT, WDR54, SH3BP4, PHTF1, EIF3CL, HIF1AN, GTF3C5, PTK7, SLC7A1, UQCRC2, DDX41, EIF5A, EIF3F, CCDC137, HOXA5, XIAP, HDGF, DDAH1, PGLS, TADA2B, NDUFS7, YDJC, DUSP5, FNDC3A,
NUDT14, EMILIN2, H1-0, AKR1B1, TERF2, GPD1L, ARID3B, ZNF787, YME1L1, RPIA, LASP1, CKB, ASF1B, BLCAP, HHEX, ANGEL2, GPN2, ARL13B, KPNA6, HES1, NOG, INHBB, TOP2A, COTL1, NRBP2,
COPB2, EPB41L2, MED30, NT5E, RND3, NABP1, RPF1, TCTN3, AP1S2, SP2, SEC24A, IK, SNHG9, ANXA1, NINJ2, HARS2, PITPNB, CDK5R1, PER3, KISS1R, DNLZ, NOL9, GSTK1, MT1X, RPUSD3,
ACTN1, GKAP1, POLR3GL, ATP6V1E2, TIMM17B, LRP3, COL5A2, BBS1, CERS5, BLMH, ANKS1A, NPW, GTF2E2, ELL, JAK1, MBP, MICB, DOLPP1, BPNT2, RAB40B, TCF3, SMARCC1, WDR77, YARS2, PGD,
CTNNBL1, SINHCAF, MCUR1, AGA, SVBP, MAPK6, MSMO1, IGFBP4, TMEM88, RAD23B, LOC400027, ETS2, NUP107, PPWD1, PCDH18, LACTB2, SDF2L1, CITED4, MOXD1, PPP1R14B, PRUNE1, OGG1, CEP135, REV1, ACVR1,
HEATR1, CABLES1, LCOR, TMED10, ARL8B, YWHAZ, SDCBP, MED11, PYM1, SLC6A10P, TXNDC5, MTA1, UBE2T, SUGT1, COL7A1, ZNF689, PRRC1, OSTCP1, OSTF1, CGN, PIGV, DYNC1I2, STOX1, GTF2IP1, GOT1,
DNAJB1, SCARNA13, RPUSD1, POLB, CHIC2, ZCWPW1, CLDN12, PECR, TGOLN2, GTF3A, MED20, DHCR7, ALG5, RFLNB, GNA13, GNAI2, SIAH2, UBE2Q1, ATOSB, BCL2L1, NOL12, LRRFIP1, CDKN3, TMEM51, SNTA1,
CISD2, DRC9, CEP104, ANXA2, TRIM56, WDFY1, USP24, LIN7C, DCPS, ITPRIP, CSRP2, TRUB1, B4GALT7, FBXL2, CENPK, MYO10, SKP1, EID2, LRRC47, ZIC2, STRADB, CRTC3, ARL6IP5, BLOC1S1, SUCLA2,
CHD1, PLAGL2, DNAAF10, HACL1, IARS1, ZMPSTE24, RFK, ATP6V0B, ATP13A2, RILPL1, IDI1, MSRB3, HAX1, P3H2, GAL, DDX50, RHBDL3, ERLIN1, FOXC1, ESX1, SLC25A37, EIF4B, PRR14, CHST7, PIGX
